SRC knockdown 96h A549
Homo sapiens, Enrichr library L1000 Kinase and GPCR Perturbations

Set type: genes differentially expressed after knockdown, knockout, mutation or overexpression of the named gene
Resource: https://clue.io/

Up-regulated or higher (300):
EEF1A1, RPS10, GCNT4, SNAPC4, PAX4, SEMA3D, THPO, RGS6, SENP5, AGAP2, VPS50, KCNQ4, NCLN, SNX16, MCM3AP, ZNF112, TAF9, DDX49, MSI1, PCDHA10, GABARAPL3, HEXA-AS1, TRMT44, PLXNB1, ZNF557,
BAZ2B, PHKG2, DLX4, MASP1, IFNA10, FN3K, MUS81, TRPC7, SRRT, CPLANE2, KCNH2, CTIF, PCDHGA11, SLC5A5, RPL3, HCFC1, RPLP1, AIPL1, LIN37, LARGE1, NUFIP1, CIRSR, CHRNA4, CSDC2, RPL9,
CRYBB2P1, LOC729164, PWP2, RPL18, GTPBP10, IFNA1, KRT75, NUDT9, MAGEB3, POU2F2, TPT1, GAB1, RPS12, SIX5, IMPG2, PKNOX1, CCNJL, TACR2, B3GALT5, BTN2A3P, LOC100131532, PAFAH2, DGCR8, DYRK1B, RPL10,
CACNA1I, CACNG5, DEPDC5, SLC24A1, KLF17P1, CNOT4, ZNF696, LRRC19, TMEM127, OSBPL7, DIAPH2-AS1, C5AR2, CHRD, GPER1, PARP11, HTR1E, INPP5K, ZNF133, RNF25, SLC6A2, FOLR3, RPS18, DIS3, NR5A1, RPL8,
RAB7A, DHX16, NEUROG3, TRBC2, KRTAP5-9, GPR31, LOC644450, SUPT7L, CHRNB4, ADAMTSL2, ANKRD40CL, ZNF768, SH2B1, RPS6, MYL10, FABP2, PCDH11X, RRH, RPS15, ZBTB3, PRDM9, ZSWIM8, GRM6, CHD5, ZNF444,
WSCD2, CACNA1C, P2RX3, MAN2C1, PPIP5K1, GPR137, IFNA21, KCTD17, GOSR2, CHD2, POFUT2, SDK2, F2RL3, RPL30, PLAAT2, NTN3, LOC100130354, GATA2, PFDN6, ELAVL3, PLA2R1, ONECUT1, JAK3, RPL23A, TBX1,
C3orf36, CLSTN3, SCAND2P, LOC100507164, DHX34, HAND2, SIGLEC8, LINC03124, LRRN2, SP3P, ZNF235, OR2B2, ATXN8OS, SLC19A4P, DKFZP434C153, PVT1, VPS39, ZSCAN2, ZXDB, HPS1, KIAA0509, ZNF222, MGAT3, KCNK10, PADI2,
MTOR, PPBPP2, CEP104, ARSD, CFAP410, ZNF263, DCAF13, IKZF1, KLHL18, RNLS, MAU2, NR1I2, GHSR, HNF4G, ESS2, GOLGA1, LINC01558, TSC1, CDH15, RAB3GAP2, ZNF205, SLC12A4, TAS2R8, SLC2A4, PDCD6,
MYBBP1A, ZNF324, HNF4A, PDIA2, LINC00652, NEUROD4, LGALS13, STARD5, ADCYAP1R1, LPCAT3, MYH14, RPL7A, FBXW10B, ZNF223, MBL1P, ZNF224, OR1F2P, ATP6V1C1, KCNC1, PADI4, TP63, URB1, DHRS12, OTOF, SLC26A1,
TRAF6, PTCH2, DRC11, DDO, ZNF3, ZNF79, RRAGB, SMIM2, GPR75, THRA, SCRN3, TACR1, KIF25-AS1, CHD4, AMOT, GPR32, ATP2B3, WBP4, OR3A2, SP100, MTMR10, MAGIX, BLZF1, ESRRA, TRIM3,
RPS24, LCAT, ADAMTS7, RPS20, ZZEF1, UGT2B15, PDZD7, MIF, CHRNA1, SNRNP70, HTR7P1, RTF1, CRX, KCNA10, NPY2R, NIPAL2, NUDT7, ATG4B, MAPK11, FETUB, RPS13, TTPA, CYP2U1, BCO1, MZF1,
MMP26, APC2, FCN2, JPH2, ARMC9, MTF1, SYF2, ZFTRAF1, CNPY4, PPP4R4, TAAR5, TBX4, S1PR2, PNMT, OR2H1, IL10, PPIEL, DOCK5, C13ORF41, HTR7, CEACAM21, NOS2, NDUFAF5, CIITA, ZNF384

Down-regulated or lower (300):
KLHL22, NPFFR1, PMF1, CENPM, EXO1, TTLL12, SSR2, KIR3DX1, NCS1, CDKN2D, PLK4, KIFC3, CDK5RAP2, POR, TMEM161A, DARS2, RPN1, HEATR3, APOBEC2, SCN5A, PYGL, NUP85, ZNF484, NUP188, HYAL2,
LINC00260, DSN1, POLG2, NIN, UBE2C, GMEB1, RAD51, DDX25, SNX29P2, TOP2A, GEMIN2, DNPH1, MGAT4C, BOP1, TADA2A, PCBD1, NME1, NKX6-1, ABCG4, HOXB8, STRADA, STUB1, IRS4, SPAG5, TROAP,
FOXJ3, RFC2, KSR1, ABCC2, CCNB2, ZMAT5, RPH3A, RDH8, MELK, FAM66D, SCNN1G, ANXA7, GTF2A1, PIMREG, CTNNA3, EXOSC2, MXD3, SNW1, BIRC5, NOL10, LSM4, NT5C, GUCA1B, CENPA, INCENP,
HNRNPD, PELP1, SIVA1, DPH5, ABI2, KIF20B, TTK, MTMR8, WDCP, GPATCH4, FSTL4, WDR59, TEDAR, VDAC3, SNTB2, BMP8A, DOK2, MYC, SLC25A23, KIF24, LIMK1, PAPPA2, SUZ12P1, KIFC1, ECH1,
MKI67, NACA2, TLR6, ITGB1, MADCAM1, AMELY, LENEP, NEIL3, PSMC3IP, ZFP37, NUP93, KIF18A, LYZL6, DTNB, RNF8, BUB1, KCNIP2, U2AF2, UPK3A, JPT2, GLP2R, DGKE, TBL2, PSMD11, FXYD7,
BRF1, STARD8, SPECC1L, NCR1, PDIA4, EYA3, TIMELESS, FANCA, KLF12, SLC5A12, CDC20, KIAA0586, SH3GL1, CENPF, HIRIP3, POLQ, CENPI, SLITRK2, ATAD5, STK11, STX2, FEN1, GLRA1, CDT1, ACTG1,
PRKN, APC, AGK, GEMIN4, CKLF, MRPL24, CHTOP, TEX264, ZSCAN12, HFE, SMC4, RGS14, MYDGF, DUS4L, MTNR1A, FOXN2, GJA8, DDX51, LRAT, CTRC, TAS2R4, GP6, UCP3, NUDT3, SLC16A3,
CENPO, CEP152, ST8SIA2, ACRV1, GINS4, FNTA, TUBA8, IFT25, PKMYT1, TPX2, PUF60, SNTA1, WNT1, GALK1, ESPL1, RAD54L, TIMM9, HROB, LIG3, INS, P2RY10, RAB40AL, CCDC86, ABCB8, COX10,
SNX6, ABHD8, SUMO2, COL4A3, RALGAPA1, SMURF1, PAX8, IL17RC, REPS1, FNDC11, ERCC6L, MAP7D3, TMCO1, LPAR4, CHAF1A, SEMA4F, KIF22, CHAF1B, SNX29, DDX28, SLCO5A1, SBNO1, URB2, KDM4D, WRAP53,
DHX57, KRT81, UTP20, PRDM13, TOP3A, DYRK1A, RCAN3, CUZD1, PRSS1, BAIAP2, PDK3, LOC57399, DUS2, LRRC20, QTGAL, NCAPG, E2F1, SETD2, NCAPH, TK1, ASPM, DTL, SUMO4, IL5RA, BLTP3B,
PRKCG, NLRX1, POLD3, RHEB, NIPSNAP1, CST8, ONECUT2, GTSE1, AGMAT, AURKC, HJURP, VPS28, ERCC4, CDC25C, LOC100130741, VPS4A, RXYLT1, PRKCA, KIF2C, C16orf95, ARHGEF26, CDCA8, UGDH, PHF24, KIR2DS5,
MOSPD3, SLC2A4RG, ADAMTSL4, WDHD1, TMEM97, CIT, NUP54, GRK2, PIN1P1, ATF2, TRAIP, RRP7A, AGFG2, CYP2A7P1, COTL1, RYR2, WAPL, CCDC85B, CEP250, ANXA2P1, KRT35, CD226, TUB, DCAF15, UNKL
